Organism: Homo sapiens
Source: Enrichr library LINCS L1000 Chem Pert
Set type: genes differentially expressed after treatment with a drug or compound
Resource: https://clue.io/

Up-regulated or higher (42):
ADH5, AHR, AKIRIN2-AS1, AMDHD2, AOX1, APRT, ARID5B, BAG4, BHLHE40, BNC2, CAV2, CD47, CDC25B, CDHR1, CEP43, COIL, COL10A1, COL2A1, CPNE6, CREB1, CRYZ, DOCK10, ERAP1, ERLIN1, ETV2,
FN1, FOXC2, FUS, IGF2BP2, ITGAE, KCND3, LMO4, METTL4, MISP, NR1H2, PROS1, PSG6, PWP1, RPAP1, SYNGR3, ZNF821, ZNF83

Down-regulated or lower (66):
- FCAR (Fc alpha receptor)
- OGT (O-linked N-acetylglucosamine (GlcNAc) transferase)
- CHEK1 (checkpoint kinase 1)
- CES3 (carboxylesterase 3)
- MROH9 (maestro heat like repeat family member 9)
- ARMH3 (armadillo like helical domain containing 3)
- INSIG1 (insulin induced gene 1)
- IPPK (inositol-pentakisphosphate 2-kinase)
- GLYR1 (glyoxylate reductase 1 homolog)
- EXOSC4 (exosome component 4)
- PTPRC (protein tyrosine phosphatase receptor type C)
- CDC42EP1 (CDC42 effector protein 1)
- MNAT1 (MNAT1 component of CDK activating kinase)
- BCAR3 (BCAR3 adaptor protein, NSP family member)
- AMD1 (adenosylmethionine decarboxylase 1)
- DOCK6 (dedicator of cytokinesis 6)
- ACTB (actin beta)
- COX6A1 (cytochrome c oxidase subunit 6A1)
- DNAJA2 (DnaJ heat shock protein family (Hsp40) member A2)
- CENPN (centromere protein N)
- IGFALS (insulin like growth factor binding protein acid labile subunit)
- GUCY1A2 (guanylate cyclase 1 soluble subunit alpha 2)
- WASHC3 (WASH complex subunit 3)
- FECH (ferrochelatase)
- ANXA3 (annexin A3)
- LSR (lipolysis stimulated lipoprotein receptor)
- ARL1 (ARF like GTPase 1)
- ALOX12B (arachidonate 12-lipoxygenase, 12R type)
- BDKRB1 (bradykinin receptor B1)
- AKAP13 (A-kinase anchoring protein 13)
- ME2 (malic enzyme 2)
- WIPF2 (WAS/WASL interacting protein family member 2)
- CALML5 (calmodulin like 5)
- COCH (cochlin)
- CCNC (cyclin C)
- ERAL1 (Era like 12S mitochondrial rRNA chaperone 1)
- CD79B (CD79b molecule)
- CLTA (clathrin light chain A)
- CNOT4 (CCR4-NOT transcription complex subunit 4)
- PIN1 (peptidylprolyl cis/trans isomerase, NIMA-interacting 1)
- GNAS (GNAS complex locus)
- ANKLE2 (ankyrin repeat and LEM domain containing 2)
- STMN1 (stathmin 1)
- DNAJC9 (DnaJ heat shock protein family (Hsp40) member C9)
- TOPBP1 (DNA topoisomerase II binding protein 1)
- P2RY13 (purinergic receptor P2Y13)
- ARID4B (AT-rich interaction domain 4B)
- FOLH1 (folate hydrolase 1)
- ADAM5 (ADAM metallopeptidase domain 5 (pseudogene))
- EID1 (EP300 interacting inhibitor of differentiation 1)
- STAT5B (signal transducer and activator of transcription 5B)
- ALOX12 (arachidonate 12-lipoxygenase, 12S type)
- FLOT1 (flotillin 1)
- NFIB (nuclear factor I B)
- GNPAT (glyceronephosphate O-acyltransferase)
- ADAM17 (ADAM metallopeptidase domain 17)
- ASB8 (ankyrin repeat and SOCS box containing 8)
- EXOC2 (exocyst complex component 2)
- ELP5 (elongator acetyltransferase complex subunit 5)
- CIZ1 (CDKN1A interacting zinc finger protein 1)
- MOG (myelin oligodendrocyte glycoprotein)
- RRN3 (RNA polymerase I transcription factor RRN3)
- GABRG2 (gamma-aminobutyric acid type A receptor subunit gamma2)
- ATP6V0E1 (ATPase H+ transporting V0 subunit e1)
- AMELY (amelogenin Y-linked)
- FXYD3 (FXYD domain containing ion transport regulator 3)

Set: CPC010 MCF7 24H-BRD-K06217810-10.0
